Gene set: Fingolimod (hydrochloride)_HepG2/C3A
Species: Homo sapiens
Database: Harmonizome dataset Tahoe Therapeutics Tahoe 100M Perturbation Atlas
Description: Fingolimod (hydrochloride) perturbation in HepG2/C3A cell line (Tahoe Therapeutics)
Set type: drug perturbation
Association: gene-drug perturbation associations by differential expression of gene following drug perturbation
Measurement: gene expression by RNA-seq

Increased expression (100):
IGF2, SERPINA1, ERRFI1, SERPINE1, C3, RPS6, HSP90AB1, PLOD2, SERPINA3, ENO1, SPTBN1, P4HA1, DSPP, HSP90B1, MT2A, FNDC3B, APOA2, FTL, DDIT4, RPL11, VEGFA, RPS12, NDRG1, CPE, PABPC1,
GAPDH, RPS8, AHSG, ZNF292, KTN1, RPL37A, GOLGA4, APOE, DSCAM, HSP90AA1, MDM2, PCBP2, GBE1, RALGAPA2, INSIG2, KDM3A, APLP2, HMGA1, LDHA, ELL2, RPS19, EEF2, UACA, TBC1D8, RPL7,
MLLT10, EIF3A, FMNL2, BNIP3, AFDN, TFPI, NPM1, ARFGEF3, RPS3, RPL3, ID2, ESYT2, RPL5, RPS2, SRRM1, HSPD1, KMT2E, KIF1B, BNIP3L, HIVEP2, RPS27A, FHIP1A, PLIN2, SCAF11, WDR45B,
MXI1, ITIH2, RBPJ, PKM, GRK3, SMAP1, MACF1, RPL12, SET, MATR3, TPD52, NGLY1, RNF19A, RPL26, CTNNB1, MARCKS, PRRC2C, KMT2C, ERO1A, P4HB, RPS14, MAN1A1, RPLP0, TPT1, B2M

Decreased expression (100):
- NKD1 (NKD inhibitor of Wnt signaling pathway 1)
- ITGAV (integrin subunit alpha V)
- GPC6 (glypican 6)
- VCL (vinculin)
- APOB (apolipoprotein B)
- EHBP1 (EH domain binding protein 1)
- NPAS2 (neuronal PAS domain protein 2)
- GPAM (glycerol-3-phosphate acyltransferase, mitochondrial)
- DNAH17 (dynein axonemal heavy chain 17)
- SNTB1 (syntrophin beta 1)
- ANKRD1 (ankyrin repeat domain 1)
- BCL2L1 (BCL2 like 1)
- LMCD1 (LIM and cysteine rich domains 1)
- PTCHD4 (patched domain containing 4)
- DLC1 (DLC1 Rho GTPase activating protein)
- ABTB3 (ankyrin repeat and BTB domain containing 3)
- DCBLD2 (discoidin, CUB and LCCL domain containing 2)
- STAT1 (signal transducer and activator of transcription 1)
- EGR1 (early growth response 1)
- SMURF2 (SMAD specific E3 ubiquitin protein ligase 2)
- ZBTB20 (zinc finger and BTB domain containing 20)
- PLCB1 (phospholipase C beta 1)
- FAT1 (FAT atypical cadherin 1)
- PTPRK (protein tyrosine phosphatase receptor type K)
- MAML2 (mastermind like transcriptional coactivator 2)
- UBASH3B (ubiquitin associated and SH3 domain containing B)
- FARP1 (FERM, ARH/RhoGEF and pleckstrin domain protein 1)
- ITGA2 (integrin subunit alpha 2)
- FAM135A (family with sequence similarity 135 member A)
- SLC6A14 (solute carrier family 6 member 14)
- FN1 (fibronectin 1)
- GRB10 (growth factor receptor bound protein 10)
- RIGI (RNA sensor RIG-I)
- LPP (LIM domain containing preferred translocation partner in lipoma)
- FOXP1 (forkhead box P1)
- LIMS1 (LIM zinc finger domain containing 1)
- RNF213 (ring finger protein 213)
- SLC7A1 (solute carrier family 7 member 1)
- NRIP1 (nuclear receptor interacting protein 1)
- ENAH (ENAH actin regulator)
- MYO1E (myosin IE)
- MRTFA (myocardin related transcription factor A)
- GMDS (GDP-mannose 4,6-dehydratase)
- CDH2 (cadherin 2)
- FAM107B (family with sequence similarity 107 member B)
- TM4SF1 (transmembrane 4 L six family member 1)
- EXT1 (exostosin glycosyltransferase 1)
- SRGAP1 (SLIT-ROBO Rho GTPase activating protein 1)
- LRMDA (leucine rich melanocyte differentiation associated)
- PAWR (pro-apoptotic WT1 regulator)
- ATP11A (ATPase phospholipid transporting 11A)
- HSPA5 (heat shock protein family A (Hsp70) member 5)
- BMPR2 (bone morphogenetic protein receptor type 2)
- ZNF644 (zinc finger protein 644)
- DDX5 (DEAD-box helicase 5)
- DNAH5 (dynein axonemal heavy chain 5)
- SAMD4A (sterile alpha motif domain containing 4A)
- ZFHX3 (zinc finger homeobox 3)
- RAPGEF5 (Rap guanine nucleotide exchange factor 5)
- FNDC3A (fibronectin type III domain containing 3A)
- RASGRF2 (Ras protein specific guanine nucleotide releasing factor 2)
- OSBPL10 (oxysterol binding protein like 10)
- SLC20A2 (solute carrier family 20 member 2)
- RHOB (ras homolog family member B)
- TRIM26 (tripartite motif containing 26)
- TPM1 (tropomyosin 1)
- KLF6 (KLF transcription factor 6)
- THBS1 (thrombospondin 1)
- PARP14 (poly(ADP-ribose) polymerase family member 14)
- ABTB2 (ankyrin repeat and BTB domain containing 2)
- SLC4A7 (solute carrier family 4 member 7)
- AHNAK (AHNAK nucleoprotein)
- TNFSF14 (TNF superfamily member 14)
- ARL5A (ARF like GTPase 5A)
- SIPA1L1 (signal induced proliferation associated 1 like 1)
- SCN9A (sodium voltage-gated channel alpha subunit 9)
- SLC38A2 (solute carrier family 38 member 2)
- RSU1 (Ras suppressor protein 1)
- FILIP1L (filamin A interacting protein 1 like)
- GNB1 (G protein subunit beta 1)
- TNFRSF21 (TNF receptor superfamily member 21)
- HDAC4 (histone deacetylase 4)
- IMMP2L (inner mitochondrial membrane peptidase subunit 2)
- CP (ceruloplasmin)
- ACOX3 (acyl-CoA oxidase 3, pristanoyl)
- AGO2 (argonaute RISC catalytic component 2)
- SMYD3 (SET and MYND domain containing 3)
- CHIC2 (cysteine rich hydrophobic domain 2)
- COL27A1 (collagen type XXVII alpha 1 chain)
- VIL1 (villin 1)
- ARHGAP9 (Rho GTPase activating protein 9)
- GALNT10 (polypeptide N-acetylgalactosaminyltransferase 10)
- ATXN1 (ataxin 1)
- ARHGEF18 (Rho/Rac guanine nucleotide exchange factor 18)
- NCOA7 (nuclear receptor coactivator 7)
- SP100 (SP100 nuclear body protein)
- ITGB1 (integrin subunit beta 1)
- RASA2 (RAS p21 protein activator 2)
- FERMT1 (FERM domain containing kindlin 1)
- SMAD3 (SMAD family member 3)
